Organism: Homo sapiens
Source: Harmonizome dataset Carcinogenome Chemical Perturbation Carcinogenicity Signatures
Set type: small molecule perturbation
Association: gene-small molecule perturbation associations by differential expression of gene following small molecule perturbation
Measurement: gene expression by L1000 assay

Increased expression (26):
SLC25A14 CARMIL1 CXCR4 E2F2 WDR7 MAMLD1 SLC1A4 ACAA1 FGFR4 SNAP25 PACSIN3 NOSIP PDLIM1 RCN1 KCNS1 RBMX2 COMP GJD2 DACT1 LRRN3 ZIM2 AIFM1 STAT4 TOB1 TBC1D16
CYP4F8

Decreased expression (12):
KIF14, PPP2R5E, CAB39, ACOT9, OXA1L, TEX10, CCNB1, KDM3A, MAP4K4, SNX16, MTFR1, NRIP1

Set: CRCGN015_MCF10A.TP53.M_24H:E06
tricresyl phosphate 11.22 um perturbation at 24 h in MCF10A.TP53.M (Carcinogenome)
